# Dorzolamide (hydrochloride)_SK-MEL-2

Organism: Homo sapiens
Source: Harmonizome dataset Tahoe Therapeutics Tahoe 100M Perturbation Atlas
Set type: drug perturbation
Association: gene-drug perturbation associations by differential expression of gene following drug perturbation
Measurement: gene expression by RNA-seq

Dorzolamide (hydrochloride) perturbation in SK-MEL-2 cell line (Tahoe Therapeutics)

Increased expression (100):
VIM, HSP90AB1, AKAP12, HSP90B1, SERPINE2, HSP90AA1, ICAM1, EIF1, ERO1A, RPL4, SPAG9, ENO1, NPM1, EGLN1, PABPC1, KMT2E, PRELID2, GBE1, HSPD1, TPM3, CALM2, OGA, XRCC6, TOP2A, CANX,
KPNB1, ANLN, GOLGA4, SQSTM1, NUCKS1, PLOD2, MKI67, BHLHE40, PPFIA1, NGLY1, ANGPTL4, SET, CENPF, EIF4H, ST13, CTNNA1, ELF2, MT1X, NAMPT, CALR, P4HA1, NAV2, SPTBN1, SEPTIN9, PRRC2C,
NFE2L1, SLC39A11, SNX14, RPL14, ARL6IP1, CDC27, RRBP1, RBM39, MARCKS, YWHAG, HILPDA, RPS2, POM121, CHD4, SGO2, FYN, EIF3A, RBPJ, NAP1L1, PJA2, YWHAZ, CALCOCO2, HNRNPU, TPX2, MSI2,
ZNF292, HMGB2, MMP12, DNMT1, KTN1, YWHAB, CALM1, HNRNPA1, MYO1B, IGFBP3, LAMP2, TPI1, PTTG1IP, CDK19, SLC16A1, ESYT2, GNAI3, TAF7, TXNRD1, KDM3A, TUBB6, ASPH, SKP1, SEPTIN10, FHIP1A

Decreased expression (100):
IMMP2L FN1 FMN1 GAPDH HDAC9 RUNX1 IGF2BP2 FRMD5 DCBLD2 FRMD4A NRG3 PHLDA1 LINGO2 LSAMP IL1RAPL1 PTPRG POTEF ZFAND3 SOX6 RASAL2 ANKRD28 TMSB10 NEDD4L SIPA1L1 TSC22D2
AKT3 HMGA1 ZCCHC7 CDK6 NPAS2 BICD1 OSBPL10 NLGN1 DST EVI5 FNDC3B TBL1XR1 TCF12 GPHN IQCJ-SCHIP1 ADAR TP63 TEAD1 ARID1B NOTCH2 KPNA4 DLGAP1 PKP4 PKM SOX5
MAP4K5 ZNF697 BPTF CMSS1 RHOA ZBTB20 ZNF644 PCBP2 RPL36 WWTR1 DENND1A EXT1 RPS19 BRD4 RABGAP1L LPP SNCA MARCHF1 TIMP2 WDR27 SVIL RPL23 ERBIN QKI ASAP1
ANKRD17 GSK3B CCNL1 SND1 ENAH SMYD3 ANKRD11 SOS1 TANC1 HNRNPH1 AOPEP RNF213 CRADD MKLN1 CARD16 ABL2 CYB5R3 KDM5A RALGPS2 WNT2B CTDSPL LRMDA DOCK1 UBE2E2 EPS8
